RXRB knockdown 96h HA1E
Homo sapiens, Enrichr library L1000 Kinase and GPCR Perturbations

Set type: genes differentially expressed after knockdown, knockout, mutation or overexpression of the named gene
Resource: https://clue.io/

Up-regulated or higher (300):
B3GALT1, MYCT1, TTLL5, C2CD3, CPLX2, PSMB7, MAGEA6, DCLRE1A, PMS1, MRPS22, CTNS, DCAF8, ZNF197, RBM26, TJP3, CDK20, HLA-DRB4, MFN1, ARHGAP10, ASCC2, PDCD1LG2, KAT6B, STX3, H2AC4, ITSN1,
PADI2, PTPN6, THAP12, NXT2, TBCD, CEP83, MMP25, NRDC, HBP1, TTC33, RCAN3, ADAM18, MRPS18C, ETV1, KCNC2, RFC4, NR2F6, CDA, GARS1, SLC50A1, SLCO1A2, IKZF1, GHITM, CDC34, ZNRD2,
GNL3L, FGF21, PRKCE, CASP5, GOLIM4, RTCB, MYH6, ATP2B3, TGIF2, ADAM2, ASMT, BORCS8, MPV17, ROBO4, NNAT, IFNAR2, SIN3B, MAP3K13, HGC6.3, SDHAP1, CLCN4, SHC3, MYL7, LAMTOR2, TRMU,
BRDT, EPM2A, CHRDL1, ASMTL-AS1, TMSB10, CGGBP1, BRWD1, PAPSS2, SIAH1, LLGL2, CSTF2T, SETX, KCND2, RUFY3, PAQR3, KANK3, HMGN1, CDHR2, DMRT1, FSCN2, FOXO4, LRRC40, CSF3, TRIL, CXCR4,
ANK2, B9D1, CCDC186, CCL17, CEP192, ZNF787, MTOR, CREB3L1, CEP162, CHRNA6, HSPBAP1, CMKLR1, ABCF2, CCT3, HDAC6, KCNV2, BMAL1, MCL1, TAFAZZIN, NUDT6, LAS1L, PLCG2, CST5, BBLN, TFDP1,
HSPA9, GYS1, PGAM1, SLC4A5, ARFIP1, ARL15, MAPK13, PDGFB, GAL3ST1, ACSBG1, CXCL2, MAGEB1, BRIX1, POPDC2, SLC6A11, GPR15, EIF5A2, SPAG11B, PCDHGA8, ANKRD26, TARS2, DHX34, H2AC18, UNC5C, SPACA9,
EVI5, KLF10, RALGPS1, CAPN9, FAM32A, NPY2R, LAPTM4A, CIDEA, ZNF839, AMFR, AFF3, DAZL, VASH2, NAGLU, OR7E19P, ENTREP2, MYF5, SLC4A8, PAK2, CSN1S1, GFRA2, RPL7, SND1, CEP104, ALDOC,
HUS1, CTNND2, SLC12A5, PIK3C2A, MEOX1, ADRA1D, NDUFA5, TAF7L, VPS37C, ZNF614, HERC4, KLHL20, VPS13A, TRH, MTF2, PTGER2, PIK3CB, ATG5, NR2C2, SNRK, GNL3LP1, BST1, MARCHF6, MTX2, SSRP1,
LOC92249, TRAP1, NME6, ABHD11, APC, RASGRP2, SNRNP200, YEATS4, COX7A2, TBX1, WNT16, GPR85, PDIA6, RAB38, COX4I1, FN3K, TSKS, TMEM238L, TMEM187, HEXA-AS1, CMTR1, MADCAM1, IRGC, PDHA1, GASK1B,
STEAP1, RAB11FIP3, DRICH1, PRKAG2, CNOT6, DET1, VAMP4, ADGRE1, TBK1, OSM, ATP11B, ATP8B3, NUDT7, CPSF6, DNAAF2, TBC1D1, EXOSC5, LILRB4, ERBB3, SAP30L, KDM4D, DLGAP4, ZBTB14, TBL1Y, HIPK2,
CYB5B, SREK1IP1, BTBD7, HK1, EEF1E1, ARMH3, ITGB1BP1, PHF21A, ZXDB, BIN3-IT1, DHFR, CHMP1B, CYP2R1, DHDDS, CHRNA9, TLR1, CROCC, EPB41L4A-DT, PHTF2, IFT81, MYBL1, MCTP1, C6orf15, RSPH6A, ZBTB6,
TRA2B, MGAT5, RIMS2, CHD4, CEP15, MCM3AP-AS1, CNTLN, PRKAA1, YES1, CES1P1, PKIA, MAGI1, ZNF778, MST1L, KLHL23, PDCD6, PSMD2, CCT8, TGFB1, H3C1, ZNF177, APRT, MMS19, AIMP2, CDKL1

Down-regulated or lower (300):
CDC25C, BTF3, DIO3, TWF2, ZNF385D, CDC45, VAV2, H4C4, PART1, LYZL6, CRTC1, CYP2B6, TINF2, OPRM1, HAND2, GPAA1, CUL9, PFDN1, UNKL, BCL10, SAP30L-AS1, MAP3K20, TSPAN9, ORAI3, TOM1L1,
GADD45G, RASSF9, SIRT6, GLMN, TEAD3, S100G, S1PR4, RASSF7, PIK3C3, NKX2-5, KCNA2, ZNF16, GSTT4, CINP, ADAM19, HS3ST2, HOXB8, RAPSN, SUOX, TRAPPC12, RPL32, MMP27, KAT5, TRIM32, SETMAR,
NRTN, NKAPD1, FOXE3, ATG7, KAT8, TIMM8A, BARX2, SEMA3F, RCE1, NCDN, TOP3B, ZBTB7C, STMN3, FETUB, SNRPB2, RNPEP, FAM186A, LRRC75B, F2RL3, SLC22A7, DNAJA3, KLHL28, CTH, TCF15, RWDD2B,
CCDC15, CORT, RGR, ZSWIM1, TMEM51, NHERF2, LPAR4, TXNRD1, NFATC2IP, SCLY, POM121, EVPL, RPS29, PAQR4, TCL6, LIMS1, EPB41L2, TRMT13, PHF1, RPS18, NGDN, CPAP, CALML3, RHOQ, GLYAT,
DKFZP434A062, TBX6, SUMO3, TRPC7, ANK1, LMAN2L, PRSS53, SEMA3D, TRAIP, FER1L4, PACS2, C1orf35, AVPR2, GEMIN7, SLC26A6, COQ3, KRTAP5-9, RPL30, H1-1, BTBD2, TAOK2, CYP4A11, CAMKV, SMIM2, PYHIN1,
GRK3, SNX15, KIAA0513, DESI1, CFAP74, CDC42EP4, FANCA, IGLV6-57, SNAPC4, RPS3A, OR2S2, SLC52A2, GP6, EPYC, GAPDH, AP2A2, TMCC2, GRK2, CCZ1, EPHA7, RPS10, CPN1, ZNF24, CT62, LOC100131532,
GJB5, RPS27, PDXK, HDAC11, CCN6, HGH1, ANGEL2, YIPF4, RPL7A, TLX3, AGPAT3, RFX3, GNAT3, KCNF1, FLJ11710, AHSP, PLEKHM2, CAPN10, GPR107, CHRNB3, ZNF135, YY2, PLXNB3, TEX41, RIC3,
BCL3, BID, TFCP2, PTH2R, INSR, CSNK1G1, TRPC3, TMEM186, SOX30, MLANA, TEDC2, WDR33, RHOT2, POLA2, OPRL1, LOC100287483, PGLYRP4, NDUFAF5, PSG7, PPP1R10, HGFAC, FLOT1, RRN3P1, MAPKAPK5-AS1, PAWR,
CLASP1, ACRV1, RAB3GAP2, IQSEC3, DOCK5, LINC00474, FAM149A, KLHL21, ERGIC3, OSGIN2, SRY, PTK2B, PPIA, HSD17B4, ZNF185, CFAP70, SPEG, SLC5A2, ANGPTL8, HOXD13, MED22, CACNA1B, CRACDL, FAM224A, CD55,
HOXD9, TGFBI, JMJD7, TCP11, ARL4D, TBC1D22A, PIGZ, HCFC1R1, HYI, PPIL2, KCNQ4, ZNF835, RASAL2, SLC4A2, SPATA31C2, GPR173, CHRNE, EEF2KMT, SLC30A5, EHD2, TLE5, PCDHGB6, TRAPPC13, SAA3P, SLC34A1,
SLC38A4, FGF3, KCMF1, JPT2, LOC81691, STUB1, SND1-IT1, ARAP1, THRA, POMGNT1, EDN1, TMEM39A, LTK, RTN4, TPMT, PIK3C2G, TNFRSF12A, RPL3, TRAPPC9, FBXO9, NME3, RBMY2FP, RAB40C, MINK1, KPNA6,
KLK14, EPHX3, CLDN11, CFAP410, BAZ2A, HAO2, KLF15, ARHGAP1, NPEPL1, DSP, SHARPIN, TERF2IP, PIK3R5, ASCL2, PHLDB1, APC2, MTSS2, SNTB2, KRT75, CYP3A7, CT55, CACNG4, ERAP1, PDE6A, PRKACG
